# RGS4

Organism: Homo sapiens
Source: Harmonizome dataset LINCS L1000 CMAP CRISPR Knockout Consensus Signatures
Set type: gene perturbation
Association: gene-gene associations by differential expression of gene A following perturbation of gene B
Measurement: gene expression by L1000 assay

regulator of G-protein signaling 4. Regulator of G protein signaling (RGS) family members are regulatory molecules that act as GTPase activating proteins (GAPs) for G alpha subunits of heterotrimeric G proteins. RGS proteins are able to deactivate G protein subunits of the Gi alpha, Go alpha and Gq alpha subtypes. They drive G proteins into their inactive GDP-bound forms. Regulator of G protein signaling 4 belongs to this family. All RGS proteins share a conserved 120-amino acid sequence termed the RGS domain. Regulator of G protein signaling 4 protein is 37% identical to RGS1 and 97% identical to rat Rgs4. This protein negatively regulate signaling upstream or at the level of the heterotrimeric G protein and is localized in the cytoplasm. Alternatively spliced transcript variants have been found for this gene. [provided by RefSeq, Jul 2008] (NCBI Entrez Gene Database, 5999)

Increased expression (249):
RARRES1, CA2, PCNA, CXCL12, PAK1, LYZ, PRKAR2B, SPON1, STK10, CSTA, SERPINE2, PTGIS, FGFR3, ADD3, PEG3, MARCKS, CDC42, MUC5AC, NHERF1, MYRF, PITX1, THBS1, AK4, ADAM28, ASH2L,
SAMHD1, ACTG2, COG7, KCTD12, SLC44A4, C7, GATM, RRM2, GRB7, GUCY2C, IRAK3, MMP10, ERAP2, TNFAIP2, SLC6A8, RAB4A, APEX1, SLC25A46, THY1, GNPTAB, CILP, SNRPB, LAPTM4B, JCHAIN, CDC45,
KRT19, PRKACB, ARNT2, CCNB2, THBS2, IFRD2, ACKR3, ASRGL1, DACT1, NLRP2, FEZ1, SLPI, TMT1A, SRSF7, ST14, SST, TFF1, PCK1, CASP1, KIF20A, SET, IDO1, MNAT1, SCGB2A1, NR2F6,
TCEAL2, RANBP1, MUC16, AKAP12, CLNS1A, AKR1B10, TK1, LTA4H, TNNT1, RPS5, SDC1, PODXL, DPYD, LOXL1, SKAP2, FOXG1, RCAN2, KMO, ENC1, MGAM, BIRC5, MYBL2, TDP1, GCH1, TRMT5,
MN1, BCL11A, TMEM45A, SLC4A4, CRNKL1, TCF21, SULF1, TADA2A, FCN1, VNN1, IMPDH2, RPA2, OCRL, TNFSF10, PLPBP, B3GALNT1, PRTN3, RFC5, GDI2, SFRP4, GPD1L, NCALD, PLBD1, PCTP, IDH2,
ELANE, PIK3CD, SRSF6, PLN, CPE, TMPRSS4, CD1D, NREP, U2AF1, FBL, MCAM, ISOC1, CRIP2, ZFPM2, CDC42EP3, VPS72, HADHA, PLCXD1, VCAM1, HYOU1, UVRAG, H1-10, GSTA1, RNASEH2A, EIF5,
CHST15, CD36, VCAN, IVNS1ABP, GABRP, ACTN1, ZNF204P, DAXX, DCXR, EGLN3, SERPINB5, EIF4A3, HMGN2, RFC2, IRF8, CCNA2, TUBB2A, ATP11B, GNAO1, MED22, LMNB1, HSPA8, C2CD5, CCR5, GLO1,
INPP5A, CP, NAGK, BZW2, RHOA, THAP12, HOXB2, LPAR6, DGKZ, NUSAP1, PPP1CC, ZNF395, IGFBP2, NRGN, SUSD4, ROBO1, ACTA2, COL10A1, CFD, VOPP1, CLCA2, MRPL19, EPYC, AAMDC, BST1,
EPHA1, COLEC11, ISYNA1, BHLHE41, AEBP1, PDLIM3, GINS2, OLFML1, PRKCA, LTB, PARP1, SERPINA5, CHEK2, IL10RB, SH3TC1, HLA-DQA1, PER3, QRSL1, PSME1, RESF1, MKKS, AP3S1, NARS2, SEPTIN11, ALDH1A3,
IMPA2, MCM6, COMP, DLGAP5, RSL1D1, CCN5, FMO1, TFDP1, MAP3K5, DIP2C, SLC15A2, GANAB, TYMS, CSRP3, LIMA1, PHACTR4, HNRNPAB, NUP37, IGF1, PANK2, IL16, SDF2L1, CREB3L1, NCAPD2

Decreased expression (248):
HSPA1A, DYNLL1, RPS4Y1, QPCT, HOPX, CD320, AREG, CHI3L2, SLC7A11, CLPX, SPINK2, HMG20B, CD55, CXCL8, PCDH9, CALCA, NKX2-1, MLLT11, ZBTB20, EMP1, GPRC5A, PCP4, NAMPT, APOLD1, CXCL14,
NAV2, LEF1, HTATIP2, MT1M, H2BC12, CD9, TG, TACSTD2, PERP, HSPB8, SNAP25, SCD5, LIMCH1, SLC35G2, TGFBR3, ATP8A1, TRAPPC3, EIF1AY, APOD, NFAT5, ZMYM2, MT1X, ATF3, CAPG, FIS1,
SEPTIN10, FSTL1, ZBTB38, PTCH1, SPOCK1, CHIC2, SLC7A5, TUBB2B, USP6NL, ENTREP1, MYBPC1, TCIM, MAGEA3, TM4SF1, RNF13, SLC30A1, PMAIP1, IGF2BP3, STAG2, MERTK, A2M, MTUS1, MET, SYBU, AQP3,
PPL, S100A11, GADD45A, ADGRF5, GCLM, SORBS2, LPAR1, LRP4, C1S, PTPRE, ZBTB16, CITED1, ABCB1, MAOA, SASH1, SLAMF1, AGRN, DUSP5, WDR45, MTF2, TBC1D4, MVP, ACSL1, SFTPB, SPP1,
ZMIZ1, PFDN4, CHI3L1, RNF19B, ADGRG2, ECM1, CH25H, ZBTB18, ABCA2, PGGHG, NEFM, NT5E, RFTN1, KIF5B, TCTA, IFIT2, KCNJ16, SAMD4A, SLC39A6, NPY, CREB5, TSPO, IER5, CCL20, SMARCC2,
TGFA, ANKRD10, UPF3A, ADRB2, ME1, RTN2, RGS1, LGALS1, PLS3, MT1G, UBB, G6PD, SAT1, MGLL, USP47, KDM5A, NRCAM, DLG5, RND3, RAD21, ATXN7, DOCK9, ZNF148, TMED3, AIM2,
ELF1, PLEKHA5, SECISBP2L, NR4A3, IGSF1, CHAC1, RAMP1, MMP7, CDH2, AMOTL2, SPRY1, TIPARP, MT1E, PHLDA2, IGFBP1, MYC, NFATC3, KDSR, RHBDF1, JUNB, TAX1BP1, TXN, TGIF1, TBX2, CXADR,
LEPROT, GULP1, ZBTB43, TSHR, TNNC1, RCAN1, UBE3C, SLC7A1, DRAP1, IGFBP5, SORD, MED13, AGT, TMEM87A, IL6, NECTIN3, KEAP1, TENM1, SAFB2, RHOB, TGM2, VGLL4, GADD45B, ANKRD11, SWAP70,
NPC1, RBM26, SMARCA1, CYP2B6, ZNF580, EGR2, HMOX1, FNDC3B, PAIP1, SLC67A1, CCL18, SEC62, ASMTL, BCAP31, IGFBP6, CBLB, RNASE1, STAT6, COXFA4, CTSH, EGR1, SERINC1, CYP27B1, INSR, PTPRM,
SYT1, ISG15, RASGRP3, MAFF, TGFBI, MAB21L2, ELOB, CTH, EFNA1, MAGEA12, BDNF, TUT7, MYO6, ZNF185, TTC17, MXRA8, TAC1, PDLIM4, FGL1, LPP, MLLT3, SALL1, ANGPT1

Link: https://ncbi.nlm.nih.gov/gene/5999
